# GSE202434,GSE202438 9 V 5 TALAZOPARIB HUMAN

Organism: Homo sapiens
Source: Enrichr library RummaGEO DrugPerturbations 2025
Set type: genes differentially expressed after treatment with a drug or compound
Resource: https://rummageo.com/

Up-regulated or higher (1152):
PHF10 BRI3BP SIAE RAB14 MSI2 AGO1 BMP7 POLR1A NOP14 NETO2 NES RNF24 ACAA2 SINHCAF GRID2 GTF2H2 SLC4A4 MCM6 ZCCHC3 TXNL4A USP7 INSR SRPX ATP7B UBE2O
UCHL1 ABCA2 CDKN2B TRIP13 CTR9 FUS KLHL12 TLR4 EIF2B5 CHERP MYRF GRB10 P4HA1 LRFN1 LRTM2 APOOL MSH3 AQP3 ADGRL2 RORA ATP2B4 RERE SEPSECS H6PD GGA2
TARS2 EXOSC2 DPEP2 CRCP SS18L2 ELP2 IL13RA1 SLC7A2 DNAJC11 C17orf58 LRPPRC ERCC6L BRSK2 NT5DC2 PTPN20 MAML1 SUPV3L1 GAR1 MEGF10 ZNF589 PRPF4 SNX30 DCAF1 PHF14 HMGCR
DUSP6 ZNF283 TERF2 ANKRD13B SETD1A DOCK1 ITGB3 ACLY SELENON RBL2 ACP3 FOXJ3 ERLIN1 SLMAP RGS16 RGS1 SUN1 MLF1 FSD1 DEPDC7 MAP2K7 AFMID NT5C3B NNMT KATNB1
TSHZ3 GXYLT2 CTNNA1 NFIA NOM1 ETV1 KRI1 FUOM B4GALNT4 ACTR3B TFPI NPIPA3 NFX1 TPM2 CLASRP NSUN2 FAM120A TYW3 POM121C SLC17A9 PHRF1 RCC1 RUMY1 TAC4 PFAS
CERS6 SEPTIN6 HIVEP3 SKI OSMR CHTOP ZMIZ2 GNL3 HDAC8 GPSM1 TMEM120B TRIT1 THRA CTPS1 SH3BP5 MLXIP COL1A2 DIPK2A TIAL1 PDLIM5 EIF3J PARP1 SYT12 ZC4H2 TOP1MT
C3orf80 CTNNB1 CILK1 GALNT2 NKRF RPL22L1 IMPDH2 PSAT1 PCDHB16 COA7 NR5A2 NUDT13 BATF PGK1 RAPGEF5 SYTL5 CA12 PDCD6IP GLB1L2 SF1 UBQLN1 ANTXR1 FLNC LRIG1 CERS4
HEATR1 LAIR2 TMEM44 NCOR2 TFDP2 EMC1 IGF1R TTC23 KCNH8 HOXA9 ZEB2 SNRNP200 RHOBTB1 ADAMTSL4 PTCD3 KDELR2 NEK6 STAG2 NOLC1 TIMM21 SLC6A8 SLC9B2 KPNB1 TIMM8A RNF157
SPRY1 SLC1A7 CSNK1G3 BCORL1 PPP3CB DYRK2 AFAP1 TBX15 RBM3 ABCB7 DNMBP WDR3 TELO2 PPA1 IARS2 SMC1A SCN10A GLT8D1 PHAF1 PACS1 PTGR3 ZNF664 FMNL3 DENND4B LARS2
NOP56 VAV2 DMBT1 MGAT5 FBL BCL9 INCENP ADCY1 IGFBP5 TGFBR2 MED14 GNL2 SCAP PLTP DHX15 WNT10B UNG RNF44 ABHD17C ZCCHC4 KIF9 NOL8 ACO1 TSLIG3B PARP16
PDPK1 DIXDC1 LPCAT1 PRMT6 TBKBP1 RUMY2 SF3B3 TSR2 EXTL2 NDUFAF5 DTD2 CPOX SH2B1 GTPBP3 PLD6 RAB27A INTS13 SRGN SERP2 SLC7A1 GPD1L WEE1 NACAD PTGS2 CSGALNACT1
PDE12 SLC16A1 GNG11 GTF3C1 KAZN TRABD2A GATAD2B BLTP3B APBB1 MCMBP COL6A3 ALDH18A1 CLDN2 RBBP9 SMC1B PDE4A PPM1L LIPG UBAP2 ARHGEF3 COL16A1 ZNF697 MBD6 DCAF7 LGALS12
PDGFRA TTF2 RABL6 EEF2K TRMT6 TK2 STT3B PPARGC1B PHC2 F2RL3 TCP1 CCNJ NPAS2 EPDR1 SCD RRAGD DNAJC7 B4GALNT3 P4HA2 GPC6 PEX11A TRMT11 HS2ST1 NOB1 SEL1L3
HYOU1 GLRX3 RFLNB SLC39A10 PLOD1 NPTN UNC13B FTO HCN1 PIM2 CCT6A UNC13A LAS1L DBNDD1 TTC4 NMRAL1 PDE4D TTYH2 PTGFRN WDR75 SMARCC1 TSR1 CUL4B LCLAT1 EEF1A2
FOXO6 ERCC8 OLFML2A CSTF2 NUP210 SUCNR1 PUM2 KDM3B TKT CP SRC HNRNPA0 REPS2 HAS2 BICD2 SRSF2 UTP14A ARFIP2 ADNP SOHLH1 SCARB1 CACUL1 FBXL13 BCHE COL3A1
GNAQ MRPS26 TMEM131L CMBL PRKAR2A LMNB1 TRIM9 POLR3G ZNF215 TBC1D14 F2R PFKFB4 DAZAP1 GFPT2 DROSHA EIF3I FBRSL1 F2RL1 AKT2 METTL16 CPA1 CRACR2A FAM9B GEMIN5 ECPAS
DHX38 NCAPD3 AMMECR1 ICAM1 EXOSC3 RUNX3 CTSC DYM PTPRF ODF2 PABPC4 ADCY7 RIMKLA USP3 KLHL11 POLR3A FBXO46 HSPA4 CRNKL1 RCC2 TRAK1 MANEAL BCL9L AMIGO1 LGR4
KTI12 MTIF2 RBFA TOMM20 RASL10B TASOR SUCLG2 SNRNP40 GMDS ARPIN-AP3S2 RRP12 RPTOR ZNF682 OSBPL9 FOXRED2 DIPK1A DHX37 SIX2 EXOSC7 NUP155 ACSL1 ARL10 HEG1 SLC35D4 IDH3B
WARS2 GNPTAB PRPS1L1 KIAA1958 PPT1 SHC1 WDR48 NOMO1 MTMR4 URI1 DDX50 UQCRH TBC1D4 SET RNF168 RBM19 PLA2G12A PLIN4 ENOX2 TNFRSF1B DBN1 SMYD5 ADGRL1 CREB5 TFRC
METAP1 DIMT1 NAP1L4 MTURN HSPD1 SMAP2 DDX27 CLPX SMIM3 BRD3 EPHB6 ASB7 CHEK1 CDCP1 ZNF503 SRRT TNIK TBL1X CNNM2 AIFM1 BCCIP NLN DPCD SELENOK BCAT2
APPL1 HILPDA PRKX ARHGAP17 PES1 TMEM33 SRSF1 SPART TAF4B ERRFI1 COL27A1 RFT1 ZDHHC9 TMX3 KLHL4 RFX2 RASGRF2 CYFIP1 DUSP7 CCDC66 EPHA7 PSMD10 FRMD4A RPS6KA3 NPRL3
LIX1L DCAF12 PTGES2 FXN NFIX NUP205 ALAS1 TRPS1 KPNA6 FAM216A BAG3 INSM1 MAP4 SRPRA MCCC1 XYLB NUDT16 USP54 SOX12 DARS2 MTSS2 EGLN3 TFAP4 LAPTM4B ARHGAP6
HMGCS1 PDK3 MACROD2 DIRAS3 RIPOR3 ZNF883 P3H2 FAM117B CRACD ARRB2 SHQ1 ARHGAP19 SNRNP70 GOLGA7B RSAD1 PITRM1 POM121 PRPF38A MACIR TUBGCP4 DHODH KDM5C ZMYM3 KIZ ABLIM1
HOXB9 GNG2 CCDC32 SREBF2 DIS3L CXXC5 PABPN1 RAI14 DMAC2 MTUS1 ARRDC3 SERPINF1 JMY WDR12 DLL1 TMEM67 FMNL2 PUS7 TUBGCP5 PHETA1 SORD NAA80 IQSEC1 RAVER1 PRTG
LRP8 SLC2A13 TBCCD1 DRC4 FOXK1 ABHD17B KDM2B ZNG1E LYPD6B GRPEL1 DNAJC22 RBBP4 PALD1 TPCN1 IARS1 CYB5A GCFC2 RCN3 TASP1 TUBGCP2 ZDHHC3 PSMG1 FANCD2 GNL3L PRMT3
SIN3B GAREM2 SART3 HNRNPM GFOD2 TMX1 IMPDH1 NOC3L PLEKHA4 MRRF HOXA1 TATDN2 CLUH NME5 TBC1D20 FAH DNAAF5 SEC22C THSD7A SLC29A1 ALG13 ZNG1A SLC6A6 SLC39A6 CDCA7L
LMAN1 TMEM164 NDRG1 LRRC8B XRN2 SLC27A2 OSBPL5 EGR1 SMYD3 LETM1 EWSR1 A3GALT2 MYBBP1A SLC18B1 SLC35F2 ANGEL2 DENND1A PRRC2B DHCR24 ZFAND5 VASH1 MAVS TWNK MEGF8 IL7R
PGAP4 APOE PGRMC1 FAM162A HNRNPA1 ANXA10 ZC3H4 UHRF1 MAPT NUDCD2 SSTR1 DNAJC5 ARIH2 NCBP3 COX15 RPUSD4 TSHZ1 SMARCA4 MYOM3 CBX3 TOP2B RBPJ BHLHE41 TFB2M NOTCH1
TTC5 HTR7 UBTF ETF1 PLA2G4A LARP1 EVC STK26 MEIS2 ANKH KLHL3 LDB2 MAML3 C6orf120 GTF3C4 TANGO6 PEBP1 STK35 ADD3 TXLNA ADGRE2 SLC49A4 SH3PXD2B EIF2AK4 UCK2
CCDC102B LSP1 DHX33 DOK7 AGAP1 TMEM231 BCL3 IP6K2 NUDT3 SLC19A2 HCFC1 COQ8A RABEPK TNNC1 GPBP1L1 TENT4A GJA1 COL4A5 RTN1 KCTD3 HOXA3 ZNF516 FOXP1 RTN4RL2 PTGER2
STRBP RAPGEF1 NSUN4 GASK1B CNOT1 AMER1 NUP37 EIF2A PIGO WDCP EGR2 DENND6A RSBN1 ACTR8 SLC25A2 RPAP1 BRD3OS HOOK2 SETD1B LPAR3 MARCKSL1 KHDRBS1 NONO PARN CFI
RBMXL1 JCAD IL27RA EFNA3 RPL5 DDX54 ADGRV1 GTF2I RGS5 PRPF3 MRPS2 GALNT18 SLC12A8 SDK1 ADGRA3 NCAM1 LTBP1 ZNF146 EML4 OXSM SCMH1 ARRB1 SEC23IP USP14 VCAM1
SEMA3G PARVB MIPEP MLLT3 CNNM1 CCER2 WDR33 SYTL2 ZFP64 EDRF1 TGFBRAP1 PPRC1 BRD8 RRP9 FGF14 PTGR2 EVL UBP1 PPAN-P2RY11 WLS XRCC4 TSC1 DNM1 CCT2 DNA2
EPB41 PELP1 VPS26C WDR35 GNG4 ELOVL6 MBLAC2 INTS3 AKIRIN1 MTREX KLHL23 HNRNPU USP42 BMERB1 TRIM41 AK2 DNAAF2 TJP2 ERVMER34-1 SLC7A6 GCNT1 SOCS6 ANKRD44 WAPL GATA2
PAFAH1B2 WDR82 UBE2R2 ATP8B2 ZBTB33 FAM81A PRKCD EIF3B NFRKB ZNF343 TMEM156 HELB EFTUD2 RBM10 CIPC SPRED2 MPV17L SNX27 NCS1 ILF3 ATP1A3 PALS2 REXO2 TCOF1 MYC
BUB1B GNAI1 RTN4IP1 PODXL2 MEX3A TIPIN ANAPC1 SEH1L GOLM1 SIN3A CENPV PRUNE2 DNAJC12 PIAS2 DZIP1 RBM12 MTMR10 MYCBP2 SETDB1 PBX1 RPS6KB1 HNRNPD FGD1 TPST2 TBX3
SHISAL1 GAREM1 NAT8 RAD23B BEND5 GSE1 OR2T8 GPAM BLMH AK4 CNOT10 CCDC12 AFG3L2 FHOD1 UBQLN2 NUP188 HSDL2 P2RX5 ASPNAT NAT10 TIMM44 AKAP1 TYW1 ZKSCAN7 TARS3
SPOCK1 SFPQ TNFSF4 RIPOR1 MMD POLR1E RNF38 C9orf72 CACHD1 RAP1GAP2 PDCD11 PRKCA LOC102724560 CBX2 PLCB1 RPL9 ZBTB5 CYGB SMAD2 ARHGEF39 RPIA PROS1 COL13A1 CRYBG1 EHMT1
UST ASIC1 FYCO1 USP2 MRPS27 CIC PTPRA QSOX2 LDHA GAA OXSR1 ST3GAL5 WASF3 AASS LARGE1 HOXB3 ATRN SLC23A1 MORC4 SLC25A21 EGR3 C2CD2 ALDH1B1 CSDE1 STC1
ZNF711 INPP4B CYP1B1 ADAM11 APCDD1L NUP107 HOMER2 CSNK2A2 ATP2A2 KIAA1549 KLHL18 SLC9A3 GALNT14 PCDH7 WRNIP1 MNT MEMO1 NR2F2 EIF4G1 ANKRD27 ZNF609 TRIB1 UBE4B GRSF1 ENAH
MTARC1 GRK3 MCCC2 PHF8 MEN1 YWHAG PRSS21 NFATC3 MEIS1 CCDC80 GATA4 SMIM44 WNK2 TAF4 SLC9A7 ANXA1 GSTM1 FNBP1 GJA3 NDC1 HTRA3 PIAS3 DSEL EXOSC10 PRDX3
CAMKK1 NBDY POLR1B CRLS1 TCF7L2 CDC23 TBC1D24 DBX2 MKRN3 DIAPH2 WWC3 THUMPD3 ICOSLG STXBP1 HPDL CLCN2 ELAVL1 FRAT2 RNMT TANC1 TTC28 PCDHGB5 TRUB2 SLC19A1 S1PR3
MFSD2A RCOR2 RMND5A WDR43 CNKSR3 RAD54L2 CDON CTHRC1 TMEM100 LZTFL1 GATD1 VKORC1L1 DCP1A PROCR CXXC1 RINL UXT EARS2 SLC25A32 CUTC CLASP1 PDHB CORIN DOCK11 APOC1
ITPR1 ADNP2 ENTR1 QRICH1 KLF9 SORCS2 GPHN PMPCA SCLY PCOLCE2 BRD4 RNF220 QPRT CNIH3 CMIP NUBPL ZCCHC14 PRICKLE3 ARMC9 SFXN3 CNTNAP3B COPS3 CHD1L BNIP3 EFNA5
RRP1B LONP1 PPIF UTS2 PHKA1 LDLRAD3 ANK3 ZMIZ1 TRIM65 ITPRIPL1 PAIP2 DDX10 UBAP2L ECSIT RPGR CHRM3 STOM ARHGAP42 NFATC1 OXCT1 MXI1 RAB36 EIF4G2 S100PBP SGK1
PLEKHA8 PHF21B SYBU DRD1 LIFR EYA3 OMA1 DPYSL3 ARL15 KIF16B HRAS SNAI1 CLASP2 GSTM4 PYDC1 PYGL GFI1 MAP3K21 LHFPL2 LIMCH1 POFUT2 ADAMTS12 PM20D1 ATP5F1A ST6GAL1
DDN NASP

Down-regulated or lower (1740):
A2M, A2ML1, AADAT, AAMDC, ABCA5, ABCF1, ABHD15, ABHD16A, ABHD4, ABRACL, ABT1, ACBD5, ACOT7, ACOT8, ACOT9, ACP2, ACSF2, ACSL5, ACSS2, ACTN1, ACTR10, ACTR3, ADAM19, ADAMTS17, ADAR,
ADCK5, ADGRA2, ADGRF1, ADGRF4, ADI1, ADIRF, ADM2, ADRA1B, ADRB2, ADTRP, AFAP1L2, AFDN, AGA, AGFG2, AGPAT1, AGR2, AIDA, AIF1L, AJUBA, AKAP10, AKIP1, AKR1B1, AKR1C1, AKR1C2, AKR1C3,
AKT1, ALCAM, ALDH1A3, ALDH1L2, ALDH3A1, ALDH3A2, ALDH3B1, ALDH3B2, ALDH4A1, ALK, ALOX5, ALPG, ALPP, ALS2, ALX1, AMIGO2, AMOTL2, AMTN, ANK1, ANKK1, ANKLE2, ANKRD1, ANKRD10, ANKRD44, ANKRD49,
ANLN, ANO1, ANO2, ANO6, ANTXR2, ANXA2, ANXA3, ANXA4, ANXA5, ANXA6, ANXA8L1, AP1G2, AP1S2, AP1S3, AP2B1, AP3B2, AP3M2, AP3S1, APLP2, APOBEC3F, APOBEC3G, APOL1, APOL3, APOL6, APOLD1,
APOM, APPBP2, ARAP3, ARF3, ARF5, ARFGAP3, ARGLU1, ARHGAP21, ARHGAP23, ARHGAP24, ARHGAP27, ARHGAP30, ARHGAP31, ARHGDIB, ARHGEF19, ARHGEF2, ARHGEF37, ARHGEF7, ARK2C, ARL2BP, ARL4C, ARL6IP1, ARL6IP5, ARPC1B, ARPC2,
ARPC3, ARPC5, ARSD, ARTN, ASAH1, ASAP2, ASB9, ASCC2, ASNS, ATF4, ATF6B, ATG101, ATG16L1, ATL1, ATOX1, ATP1B1, ATP5MJ, ATP6V0E1, ATP6V1B2, ATP6V1D, ATP6V1E1, ATP8B1, ATXN10, AVEN, B2M,
B3GLCT, B3GNT2, B3GNT5, B3GNT9, B4GALT4, BACE2, BAD, BAG6, BAMBI, BATF2, BAZ2B, BCAM, BCAP29, BCAR3, BCAT1, BCL11B, BCL2L1, BCL7C, BCR, BDNF, BEND7, BICRAL, BIRC2, BIRC3, BLCAP,
BLOC1S1, BLVRB, BLZF1, BMAL1, BMAL2, BMP4, BNC2, BORA, BPI, BRPF3, BST2, BTBD6, BTC, BTG3, BTN2A1, BTN3A1, BUB1B-PAK6, BZW1, C11orf68, C12orf57, C19orf33, C1orf116, C1orf226, C1QTNF5, C1R,
C1RL, C1S, C21orf91, C3, C4BPB, C6orf132, C6orf15, C6orf47, C6orf58, C6orf62, C6orf89, CABYR, CACNB1, CACNB3, CADM4, CADPS, CALB1, CALB2, CALCOCO2, CALHM2, CALHM5, CALM1, CALM2, CALU, CAMK2N1,
CANT1, CAPN1, CAPN2, CAPN5, CARD11, CARD16, CARD8, CARMIL1, CARS2, CASP1, CASP3, CASTOR1, CAV1, CAV2, CAVIN1, CAVIN3, CBFA2T2, CBY2, CCDC184, CCDC69, CCDC71L, CCDC90B, CCDC93, CCDC9B, CCHCR1,
CCL2, CCNB1IP1, CCNG2, CCNT1, CCNY, CCNYL1, CCPG1, CD109, CD24, CD274, CD4, CD47, CD59, CD63, CD68, CD82, CD9, CDA, CDC16, CDC42EP3, CDC42EP4, CDC6, CDCA2, CDCA3, CDH11,
CDH15, CDH24, CDK1, CDK17, CDK2AP1, CDKL2, CDKN1B, CDKN2C, CDKN3, CDPF1, CDYL2, CEACAM1, CEACAM5, CEACAM6, CEBPG, CELSR1, CENPO, CEP55, CEP57, CES2, CFAP20DC, CFAP73, CFB, CFH, CGB5,
CGN, CHAC1, CHMP2A, CHMP4B, CHMP4C, CHST11, CHSY3, CIRBP, CKAP2L, CKAP4, CKB, CLCF1, CLDN1, CLDN23, CLDN7, CLIC1, CLIC3, CLIC4, CLIC5, CLIP1, CLIP4, CLMB, CLN5, CLTB, CMAS,
CMKLR2, CMTR1, CNIH4, CNKSR3, CNN2, CNPY2, CNPY3, CNRIP1, COG1, COG3, COG6, COL17A1, COL4A4, COL8A1, COLEC11, COMMD6, COPA, COPB2, COPS5, COPZ2, CORO1A, CORO1B, CORO2A, CPEB2, CPNE2,
CPNE3, CPPED1, CPQ, CPT1A, CPVL, CRABP2, CRACDL, CRB3, CREB3L4, CRELD2, CRIP2, CRLF1, CRYBB2, CRYZL1, CSF2RA, CSGALNACT2, CSNK1A1, CSNK2B, CSPG4, CSRNP2, CSRP1, CSRP2, CSTB, CTAGE8, CTNNBIP1,
CTSD, CTSH, CTSL, CTSO, CTSS, CUEDC1, CUL4A, CUL7, CXADR, CXCL1, CXCL12, CXorf49B, CYB5R2, CYB5R3, CYBRD1, CYFIP2, CYP27C1, CYP2J2, CYP4B1, CYP4X1, CYS1, CYSTM1, CYTH2, CYTH3, DAD1,
DAPK1, DAPP1, DBNDD2, DCBLD1, DCLK1, DCP1B, DDAH2, DDB2, DDIT3, DDIT4L, DDR1, DDTL, DDX39B, DDX60, DDX60L, DECR1, DEK, DENND3, DENND5B, DES, DGCR6L, DGKA, DHRS9, DHX16, DIAPH3,
DISP2, DKK1, DLC1, DLG1, DLX5, DMD, DMKN, DNAH3, DNAJB11, DNAJB9, DNAJC1, DNAJC3, DNAJC4, DNASE1L1, DNER, DOCK10, DOCK9, DOK4, DONSON, DPF3, DPP4, DPYSL2, DRAP1, DRAXIN, DRC8,
DRGX, DSC3, DSCAM, DSCAML1, DSE, DSN1, DSPP, DTX2, DTX3L, DTX4, DUSP10, DUSP4, DYNLRB2, DYNLT1, DYSF, ECSCR, EDIL3, EDNRA, EFCAB11, EFHC1, EFNB2, EGFL7, EHF, EHMT2, EIF4A2,
EIF5A2, EIF6, ELAC1, ELAPOR2, ELF3, ELMO3, ELOVL7, EML1, EMP1, ENC1, ENDOD1, ENPP4, ENPP5, EPAS1, EPCAM, EPHA2, EPHB1, EPHB3, EPS8L1, EPS8L2, ERAP2, ERBB2, ERBB3, ERCC5, ERG,
ERI1, ERP27, ESCO2, ESM1, ESR2, ESRP1, ETHE1, ETNK2, ETS1, ETS2, EVA1A, EVI2B, EXOC6B, EZH2, EZR, F11R, F3, F8A1, FADS2, FAM107B, FAM111A, FAM111B, FAM114A1, FAM120B, FAM177A1,
FAM25G, FAM43A, FAM50A, FANCG, FARP1, FASN, FBLIM1, FBLN1, FBN1, FBXL14, FBXL3, FBXL5, FBXO27, FBXO5, FBXO6, FBXO7, FCHSD2, FDFT1, FDPS, FES, FEZF2, FGD4, FGD6, FGF21, FGFBP1,
FGR, FHIP1A, FIGN, FKBP2, FKBPL, FLII, FLOT1, FLRT2, FLT3LG, FMNL1, FMNL3, FNDC3A, FNTA, FOLR3, FOXC1, FOXE1, FOXM1, FOXN3, FOXO1, FRAS1, FRK, FRMD5, FRMD6, FRMD8, FRS2,
FST, FSTL1, FSTL3, FTH1, FUCA1, FUT3, FUT8, FZD1, FZD4, FZR1, G0S2, GAB2, GABBR2, GABRQ, GADD45A, GALNT10, GALNT12, GALNT3, GALNT5, GAS6, GATA3, GBA1, GBP1, GBP2, GBP4,
GCHFR, GCNT2, GDAP1, GDF15, GDI2, GDNF, GDPD5, GGCX, GGH, GGNBP2, GIPC1, GJB4, GJC2, GLIPR1, GLIS2, GLMP, GLRB, GLUL, GLYAT, GLYR1, GMNN, GMPR, GMPR2, GNA15, GNGT2,
GNL1, GNPTG, GOLGA8B, GOLT1A, GOLT1B, GORAB, GPAT4, GPNMB, GPR108, GPR153, GPR161, GPR180, GPR68, GPR87, GPRC5A, GPRC5B, GPRIN1, GPSM3, GPX8, GRAMD2B, GRB14, GRHL2, GRID1, GSDMC, GSKIP,
GSN, GSTT2B, GTF2F2, GTF2H4, GTF3A, GTPBP2, GTSE1, GUK1, GYG1, H1-2, H2AC25, H2AC6, H2AJ, H2BC12, H2BC4, H2BC5, H3-3B, HAPLN1, HBEGF, HCAR1, HCFC1R1, HDAC7, HDAC9, HDLBP, HEATR5A,
HECA, HERC6, HERPUD2, HEXIM1, HEY2, HGSNAT, HIKESHI, HJURP, HKDC1, HLA-A, HLA-B, HLA-C, HLA-DMA, HLA-DPA1, HLA-DQB2, HLA-DRA, HLA-DRB1, HLA-E, HLA-F, HMGA2, HMGB2, HOMER3, HOOK1, HOXB13, HOXC10,
HOXC11, HR, HS3ST1, HSBP1, HSD11B1, HSD17B11, HSPA1A, HTR1D, IAH1, ICAM2, ID1, ID3, IDI1, IDO1, IER3, IER5, IFI27, IFI27L1, IFI27L2, IFI35, IFI44, IFI44L, IFI6, IFIH1, IFIT1,
IFIT2, IFIT3, IFIT5, IFNAR1, IFNGR1, IFRD1, IFT27, IGFBP1, IGFBP6, IGSF3, IKBKG, IKZF2, IL18, IL1A, IL1B, IL1R2, IL20RA, IL20RB, IL36RN, ILRUN, ING1, INHBA, INHBB, INHBE, INPP1,
INSIG2, INSYN1, INSYN2B, IQCJ-SCHIP1, IRAK2, IRF1, IRF6, IRF7, IRF8, IRF9, ISG15, ISL1, ISL2, ISY1-RAB43, ITGA1, ITGA10, ITGA3, ITGA6, ITGA9, ITGB1, ITGB6, ITM2B, ITPK1, ITPRID2, IVL,
JAK2, JAM3, JDP2, JOSD1, JRKL, JUP, KCMF1, KCNG1, KCNJ2, KCNJ4, KCNK1, KCNK6, KCNMB4, KCNQ3, KDELR3, KHDRBS3, KHK, KIAA0040, KIAA0513, KIAA1755, KIF13A, KIFC1, KISS1, KIT, KITLG,
KLC1, KLF12, KLF3, KLF5, KLF6, KLF7, KLHL22, KLHL35, KLK10, KLK5, KRABD1, KRCC1, KRT14, KRT17, KRT18, KRT19, KRT5, KRT6A, KRT6B, KRT7, KRT78, KRT8, KRT81, KRT9, KYNU,
LACTB, LAD1, LAMA4, LAMB3, LAMC2, LAMC3, LAMP1, LAP3, LAPTM4A, LAPTM5, LASP1, LBX1, LETM2, LGALS1, LGALS3, LGALS9C, LGMN, LGR6, LHFPL6, LIF, LIMA1, LIMK2, LIPH, LLGL2, LMO2,
LMO4, LMO7, LNX1, LOC100288966, LOX, LOXL1, LOXL4, LPAR1, LRATD1, LRRC1, LRRC32, LRRC61, LRRC75B, LRRC8A, LRRK1, LSM2, LSR, LTB, LUM, LY6D, LY6E, LY6K, LYPD1, LYPD2, M6PR,
MAB21L4, MAD2L1BP, MAGED2, MAGOHB, MALL, MAML2, MANSC1, MAP3K3, MAP3K8, MAP4K4, MAP7, MAPK11, MAPK13, MAPRE1, MARCHF4, MARK3, MASTL, MATN3, MBNL3, MBOAT1, MBOAT2, MCFD2, MCOLN3, MDFI, MDGA1,
MDK, MEA1, MEAK7, MECOM, MEDAG, MEF2C, MELTF, METRNL, METTL9, MFAP2, MFAP3L, MFGE8, MGAT4A, MGLL, MICA, MICAL2, MICALL1, MIF4GD, MILR1, MLPH, MMP12, MMP2, MMUT, MN1, MOCS1,
MOGAT2, MPC2, MPP3, MPRIP, MPZL2, MRPL52, MRPS10, MRPS18A, MSL1, MSRB3, MST1R, MSX2, MTAP, MTCH1, MTMR11, MTSS1, MUCL3, MVP, MX1, MX2, MXD1, MYBL1, MYBL2, MYCT1, MYEF2,
MYEOV, MYL12A, MYL12B, MYL6, MYL6B, MYL9, MYO19, MYO1D, MYO1E, MYO5B, MYO5C, MYOF, MYZAP, MZT1, N4BP1, NAB1, NAGA, NAGK, NALCN, NANOS1, NAP1L3, NAV2, NAXD, NCAPG, NCAPG2,
NCAPH2, NCEH1, NCF2, NCOA4, NDEL1, NDFIP2, NDUFB1, NDUFC2, NEBL, NECAP1, NECTIN3, NECTIN4, NEDD4, NEDD4L, NEDD8, NEDD9, NEK7, NELFE, NEMP2, NEURL3, NF2, NFKBIL1, NGEF, NHERF1, NHERF2,
NID1, NKD1, NKX2-5, NKX3-1, NKX6-1, NMI, NMNAT2, NMU, NOXO1, NPC2, NPLOC4, NPTX1, NQO1, NR3C1, NSUN7, NT5C3A, NT5E, NTN1, NTN4, NUAK1, NUCB2, NUPR1, NVL, NYNRIN, OARD1,
OAS1, OAS3, OASL, OLIG2, ONECUT2, OPTN, OR2B6, ORAI3, ORMDL2, OS9, OSBPL10, OSBPL3, OSER1, OTOP2, OVOL1, OVOL2, P2RX4, P2RY2, P3H3, P4HB, PADI1, PALLD, PALM, PAPSS2, PARD3B,
PARP12, PARP14, PARP4, PARP9, PARVA, PAX6, PAX8, PBX2, PCDH18, PCDHA11, PCDHA12, PCDHB3, PCDHGA5, PCID2, PCK2, PCSK1N, PCSK9, PCYT1A, PCYT2, PDCD1LG2, PDCL2, PDE2A, PDE4DIP, PDGFC, PDLIM2,
PDLIM7, PDPK1, PDRG1, PDZK1IP1, PECR, PEG10, PERP, PEX2, PFDN5, PGBD5, PGCKA1, PGM3, PHACTR2, PHACTR3, PHETA2, PHF1, PHGDH, PHKG2, PHLDA3, PHLDB2, PHYH, PIGU, PIK3AP1, PIK3R3, PINK1,
PIP4K2A, PITHD1, PITPNM1, PITRM1, PKIA, PKP2, PLA2G5, PLA2G7, PLA2R1, PLAAT4, PLAGL1, PLAT, PLAU, PLBD1, PLCD3, PLCE1, PLCG2, PLCXD2, PLEK2, PLEKHA2, PLEKHA6, PLEKHA7, PLEKHF1, PLEKHF2, PLEKHG1,
PLEKHG5, PLK2, PLK3, PLLP, PLPBP, PLPP5, PLS3, PLSCR1, PLSCR3, PLSCR4, PLXNA2, PMAIP1, PMEPA1, PMM1, PMP22, PNKD, PNMA2, PODXL, POLG2, POLH, PORCN, PPARA, PPARD, PPARGC1A, PPFIA1,
PPIC, PPL, PPM1E, PPP1CA, PPP1R11, PPP1R13B, PPP1R15A, PPP1R18, PPP1R9A, PPP2CB, PPP2R2C, PPP3CC, PPP4R1, PPT2, PRAME, PRDM16, PRDM8, PRDX5, PREX1, PRICKLE1, PRKAG1, PRKAG2, PRKAR2B, PRPF38B, PRR15,
PRR18, PRR29, PRR3, PRRC2A, PRSS22, PRSS23, PSCA, PSD4, PSEN1, PSENEN, PSMA6, PSMB8, PSMB9, PSME1, PSME2, PTGES, PTK2B, PTK6, PTN, PTPN13, PTPN6, PTPRH, PTPRJ, PTPRS, PTPRU,
PTTG1IP, PTX3, PXDC1, PXDN, PXMP4, PYCARD, PYGB, PYM1, R3HDM4, RAB18, RAB31, RAB32, RAB37, RAB3D, RAB5B, RAB5IF, RABAC1, RACGAP1, RAD51AP1, RAD51D, RAET1L, RALB, RALY, RAP2A, RAPGEF3,
RASAL2, RASSF1, RASSF7, RB1, RBBP8NL, RBM11, RBMS2, RBP1, RBP4, RBPMS, RCBTB1, RCBTB2, RECQL, REEP3, RELB, RENBP, REXO2, RFTN1, RGL2, RGS7, RGS9BP, RHBDF1, RHNO1, RHOBTB2, RHOBTB3,
RHOC, RHOD, RHOF, RHOJ, RHOU, RIGI, RIMKLB, RIN2, RIOK3, RIPK1, RIPK2, RIPK3, RIPK4, RND3, RNF103-CHMP3, RNF14, RNF144A, RNF170, RNF181, RNF185, RNF19A, RNF19B, RNF31, RNF41, RNF5,
ROBO1, ROGDI, ROMO1, ROPN1B, RPL39L, RPN2, RPS20, RPS27L, RPS6KA2, RRAS, RRM2B, RRP36, RSAD2, RSPO3, RSU1, RTKN2, RTL8B, RTN2, RTP4, S100A11, S100A2, S100A4, S100A6, S100P, SAA2,
SAA2-SAA4, SACK1D, SAMD4A, SAMD9, SAMD9L, SAMHD1, SANBR, SAP30BP, SASH1, SATB1, SCAND3, SCEL, SCG2, SCGB1D1, SCGB3A1, SCGB3A2, SCN3B, SCNN1A, SCO2, SCYL2, SDC1, SDC2, SDC4, SDCBP, SDCBP2,
SDCCAG8, SDF2, SDR42E1, SEC14L2, SEC14L3, SEC22B, SEC24D, SELENOT, SEMA3C, SEMA4B, SEPHS1, SEPTIN10, SEPTIN8, SERAC1, SERINC1, SERINC2, SERINC3, SERP1, SERPINA1, SERPINA3, SERPINB1, SERPINB2, SERPINB5, SERPINB8, SERPINE2,
SERTAD1, SERTAD4, SESN2, SESTD1, SETD3, SGCE, SH2D3A, SH3D19, SH3KBP1, SH3PXD2A, SH3RF2, SH3RF3, SH3TC2, SHARPIN, SHFL, SHISA2, SHROOM4, SIPA1L2, SKIC2, SLC16A14, SLC16A2, SLC16A5, SLC17A5, SLC1A4, SLC20A2,
SLC22A4, SLC24A1, SLC25A28, SLC25A29, SLC25A37, SLC25A4, SLC2A10, SLC2A8, SLC33A1, SLC35A5, SLC35B1, SLC35G2, SLC37A3, SLC38A1, SLC38A2, SLC38A4, SLC38A6, SLC39A7, SLC40A1, SLC44A2, SLC47A1, SLC48A1, SLC6A9, SLC7A3, SLC7A7,
SLC8A1, SLC9D1, SLCO1B1, SLFN11, SLFN12, SLFN5, SLPI, SLURP2, SMAGP, SMARCA1, SMIM14, SMIM29, SMIM34, SMOC2, SMOX, SMURF2, SNAI2, SNAP29, SNN, SNORC, SNTA1, SNX6, SNX7, SOCS5, SOD3,
SORBS2, SOWAHB, SOX13, SOX21, SOX4, SP100, SPAG1, SPAG5, SPATA18, SPATA46, SPATS2, SPATS2L, SPDEF, SPECC1, SPINT1, SPINT2, SPNS1, SPOCK3, SPON1, SPRR1B, SPRR2A, SPSB2, SQSTM1, SRGAP1, ST14,
ST6GALNAC3, STAM, STAM2, STARD10, STARD3, STAT1, STAT2, STC2, STEAP1, STING1, STK10, STK24, STK38, STMN1, STON2, STS, STX11, STX3, STX5, STYK1, SUCLA2, SULF2, SULT1A3, SUMO2, SUPT20H,
SUSD5, SYNDIG1, SYNE1, SYNGAP1, SYNM, SYPL1, SYT8, SYTL4, TAB3, TACC1, TACSTD2, TAF1D, TAF7, TAGLN, TANGO2, TAOK3, TAPBPL, TARBP2, TAX1BP3, TBC1D10A, TBC1D2, TBC1D8, TBCK, TBX20, TCEA1,
TCF19, TCF20, TCF25, TCN1, TCN2, TDRD7, TEAD3, TEAD4, TECPR2, TENT5A, TES, TESMIN, TEX30, TFAP2A, TFDP1, TFG, TFPT, TG, TGFA, TGFBI, TGFBR3, TGFBR3L, TGM2, THBD, THNSL2,
TIMM8B, TIMM9, TIMP2, TIMP3, TINAGL1, TINF2, TLE4, TLK2, TLR3, TM2D2, TM4SF1, TM7SF2, TM9SF1, TM9SF2, TMBIM4, TMBIM6, TMC7, TMCC3, TMED7-TICAM2, TMEM106C, TMEM117, TMEM139, TMEM14A, TMEM14C, TMEM154,
TMEM18, TMEM219, TMEM260, TMEM50B, TMEM71, TMLHE, TMOD3, TMSB4X, TMTC2, TNF, TNFAIP1, TNFAIP3, TNFSF10, TNFSF9, TNIP1, TNNI1, TNNI3, TNNT1, TNNT2, TNS3, TNS4, TOB1, TOGARAM2, TOM1L2, TOP2A,
TOP6BL, TOX2, TP53I11, TP53I13, TP53I3, TPD52L1, TPM1, TPM3, TPM4, TPP2, TPRG1L, TPT1, TPX2, TRAF4, TRAM1, TRAM1L1, TRAM2, TRANK1, TRAPPC10, TRAPPC6B, TREML2, TRIB2, TRIM16, TRIM22, TRIM25,
TRIM26, TRIM38, TRIM39, TRIM40, TRIM47, TRIM5, TRIM69, TRIOBP, TRIP10, TRPM4, TSPAN1, TSPAN12, TSPAN13, TSPAN14, TSPAN15, TSPAN9, TSTD1, TTC14, TTC22, TTC39B, TTC9, TTLL1, TUBA4A, TUBB, TUFT1,
TULP3, TXNIP, UBC, UBE2C, UBE2H, UBE2J1, UBE2L6, UBLCP1, UCHL3, UCP2, UFD1, UGGT2, UHRF2, UNC13D, UPK2, UPK3B, UPP1, USP17L1, USP18, USP25, USP51, UTP6, VAMP5, VAMP8, VASP,
VAV1, VDR, VEGFA, VEGFC, VEZT, VGLL1, VIT, VLDLR, VPS37A, VPS8, VSIG2, VSTM2L, VSTM5, VTA1, VTI1B, WARS1, WASHC2C, WASHC3, WBP1, WDR25, WDR37, WDR53, WHR1, WIPF1, WNT9A,
WSB1, WSB2, WSCD2, WTIP, WWC1, XAF1, XBP1, XDH, XYLT1, YIPF3, YIPF5, YME1L1, YPEL5, YWHAB, YWHAH, ZBED2, ZBTB12, ZBTB38, ZBTB42, ZDBF2, ZDHHC14, ZDHHC2, ZEB1, ZFP3, ZFP30,
ZFYVE21, ZHX2, ZNF117, ZNF185, ZNF211, ZNF263, ZNF274, ZNF300, ZNF302, ZNF304, ZNF318, ZNF32, ZNF331, ZNF347, ZNF354A, ZNF354C, ZNF365, ZNF384, ZNF410, ZNF418, ZNF488, ZNF502, ZNF550, ZNF568, ZNF594,
ZNF669, ZNF701, ZNF75A, ZNF761, ZNF773, ZNF776, ZNF793, ZNF829, ZNF83, ZNF853, ZNF862, ZNFX1, ZSCAN12, ZSCAN18, ZSCAN26

Study: GSE202434, GSE202438
